Organism: Mus musculus (genes given as human orthologs)
Source: ChEA3 benchmark signatures
Content: genes that go up after a single transcription factor is knocked out, knocked down or overexpressed (GEO study)

Genes (72):
ADAT2, ADM, ANKRD1, ARSJ, BEX1, BPIFA1, CALHM5, CALML3, CCL17, CDHR1, CKMT2, CORIN, COX6A2, COX8BP, CSRP3, CTSE, CYSLTR1, DCSTAMP, DHDH, ESM1, ETFRF1, EXOSC3, FREM1, G0S2, GOLT1B,
GRP, H2BP2, HAS1, HSPA1A, IL6, KBTBD4, KCNE3, LIPF, LTF, MCUB, MLIP, MME, MRPL55, MYL7, MYO1H, MYOM2, MYOZ2, NDNF, NTHL1, PGAM2, PHF5A, PLN, PRXL2B, PSCA, PTTG1IP,
RBM45, RND3, RPL31, SAMD12, SCGB3A1, SMPX, SRL, TCAP, TDG, TFPI2, TMEM182, TMEM71, TNFAIP6, TNNC1, TNNI3, TRMT61B, TRPC6, TSLP, TSPAN8, TTC6, VGLL4, YWHAZ

Experiment: NFE2L2 KO MOUSE GSE18344 CREEDSID GENE 1259 UP
